Gene set: LJP006 HS578T 3H-ZSTK-474-0.37
Species: Homo sapiens
Database: Enrichr library LINCS L1000 Chem Pert
Set type: genes differentially expressed after treatment with a drug or compound
Resource: https://clue.io/

Up-regulated or higher (26):
ANGPTL2, CCN2, CDH11, CDKN1B, CHEK2, COL11A1, CTSK, CXCL13, H2AC6, HBP1, IGHM, ITGBL1, LAMP1, LUM, MYO6, PDLIM1, PLS1, PTN, RNF130, SFTPB, SMPDL3A, SOX4, TIMP3, TMT1A, TTC3,
VTCN1

Down-regulated or lower (37):
NPTX2, AQP3, CX3CR1, TNFAIP2, CCND1, CCND3, H2AX, NOP56, LOC100505650, PNP, FABP6, SRGN, CDC25B, NOP16, HSPA1A, GCLM, SNRPB, LRP8, DDIT4, CDC25A, AK4, SPP1, MAT2A, CLU, PCNA,
RRS1, ALDH1A1, HBB, NIBAN1, NRCAM, HSPB8, KLK11, DLK1, CDC42SE1, CXCL5, TF, CCL2
